Set: CPC019 HA1E 6H-BRD-K55116708-10.0
Species: Homo sapiens
Database: Enrichr library LINCS L1000 Chem Pert
Set type: genes differentially expressed after treatment with a drug or compound
Resource: https://clue.io/

Up-regulated or higher (60):
PPP1CA ZNF768 ITGA2B PLK1 ATN1 CRIM1 ETF1 BCL10 DDB1 TMEM230 ITGB4 HAVCR1 NPTN ATP6V0C CLIP1 ENPP1 BAIAP2 CNDP2 ACHE ABCA5 AGL FASTKD5 CFH PRPF4 IL16
ITSN1 KLHL35 CTRB2 IFFO1 EPHA3 DPM2 APMAP EI24 ATXN2L BMAL1 PRDM16 DCAF11 ALMS1 ASCL1 GINS3 ABCA6 IGHM ITCH ANAPC13 CHRNA3 ALG12 TBC1D1 LDLRAP1 ANKRA2 ITGA8
AURKA KAT8 EYA2 NR0B1 AOX1 HLA-DRA NCAPD2 NTRK2 CDC14B ADCYAP1

Down-regulated or lower (18):
JADE2, LYRM1, FAM13A, ATP6V0E1, GSTZ1, IL1R1, GMNN, TP53BP1, CYP2A7, RABEPK, CRHR2, AKR1C1, NGRN, CD7, BABAM2, TRMT5, APOC4, PPIE
